# BRD-A50737080_-666_MCF7_24.0_h_10.0_um

Organism: Homo sapiens
Source: Harmonizome dataset LINCS L1000 CMAP Signatures of Differentially Expressed Genes for Small Molecules
Set type: small molecule perturbation
Association: gene-small molecule associations by differential expression of gene following small molecule perturbation
Measurement: gene expression by L1000 assay

Increased expression (101):
- 1060P11.3
- ABHD4 (abhydrolase domain containing 4, N-acyl phospholipase B)
- ADM (adrenomedullin)
- AKR1B10 (aldo-keto reductase family 1 member B10)
- AQP3 (aquaporin 3 (Gill blood group))
- ARHGEF2 (Rho/Rac guanine nucleotide exchange factor 2)
- ASNS (asparagine synthetase (glutamine-hydrolyzing))
- ASS1 (argininosuccinate synthase 1)
- ATF4 (activating transcription factor 4)
- BNIP3L (BCL2 interacting protein 3 like)
- BTG1 (BTG anti-proliferation factor 1)
- CARS1 (cysteinyl-tRNA synthetase 1)
- CBS (cystathionine beta-synthase)
- CD163 (CD163 molecule)
- CD55 (CD55 molecule (Cromer blood group))
- CDK5RAP3 (CDK5 regulatory subunit associated protein 3)
- CDKN1A (cyclin dependent kinase inhibitor 1A)
- CHAC1 (ChaC glutathione specific gamma-glutamylcyclotransferase 1)
- COXFA4L2 (cytochrome c oxidase hypoxia associated subunit FA4L2)
- CREB3L2 (cAMP responsive element binding protein 3 like 2)
- CTSL (cathepsin L)
- DDIT3 (DNA damage inducible transcript 3)
- DDIT4 (DNA damage inducible transcript 4)
- DNAJB9 (DnaJ heat shock protein family (Hsp40) member B9)
- DUSP4 (dual specificity phosphatase 4)
- DUSP5 (dual specificity phosphatase 5)
- EFNA1 (ephrin A1)
- EIF1 (eukaryotic translation initiation factor 1)
- EIF4EBP1 (eukaryotic translation initiation factor 4E binding protein 1)
- EPAS1 (endothelial PAS domain protein 1)
- EPHX1 (epoxide hydrolase 1)
- ETS2 (ETS proto-oncogene 2, transcription factor)
- EXT1 (exostosin glycosyltransferase 1)
- FTH1 (ferritin heavy chain 1)
- GADD45A (growth arrest and DNA damage inducible alpha)
- GARS1 (glycyl-tRNA synthetase 1)
- GFPT1 (glutamine--fructose-6-phosphate transaminase 1)
- GRB10 (growth factor receptor bound protein 10)
- H2AC6 (H2A clustered histone 6)
- H2BC21 (H2B clustered histone 21)
- HDLBP (high density lipoprotein binding protein)
- HES1 (hes family bHLH transcription factor 1)
- HMOX1 (heme oxygenase 1)
- HSPA6 (heat shock protein family A (Hsp70) member 6)
- HYOU1 (hypoxia up-regulated 1)
- IER5 (immediate early response 5)
- IFI27 (interferon alpha inducible protein 27)
- IFRD1 (interferon related developmental regulator 1)
- KLF6 (KLF transcription factor 6)
- KRT23 (keratin 23)
- KRT7 (keratin 7)
- LCN2 (lipocalin 2)
- LY96 (lymphocyte antigen 96)
- MXI1 (MAX interactor 1, dimerization protein)
- NFIL3 (nuclear factor, interleukin 3 regulated)
- NFKBIA (NFKB inhibitor alpha)
- NNMT (nicotinamide N-methyltransferase)
- NUCB2 (nucleobindin 2)
- NUPR1 (nuclear protein 1, transcriptional regulator)
- PDZK1IP1 (PDZK1 interacting protein 1)
- PERP (p53 apoptosis effector related to PMP22)
- PHGDH (phosphoglycerate dehydrogenase)
- PIK3R3 (phosphoinositide-3-kinase regulatory subunit 3)
- PPP1R15A (protein phosphatase 1 regulatory subunit 15A)
- PRUNE2 (prune homolog 2 with BCH domain)
- PSAP (prosaposin)
- PSAT1 (phosphoserine aminotransferase 1)
- RAP1GAP (RAP1 GTPase activating protein)
- RGCC (regulator of cell cycle)
- RPS6KA2 (ribosomal protein S6 kinase A2)
- RRAGD (Ras related GTP binding D)
- S100A8 (S100 calcium binding protein A8)
- S100A9 (S100 calcium binding protein A9)
- SARS1 (seryl-tRNA synthetase 1)
- SERTAD2 (SERTA domain containing 2)
- SHMT2 (serine hydroxymethyltransferase 2)
- SLC7A11 (solute carrier family 7 member 11)
- SLC7A7 (solute carrier family 7 member 7)
- SLPI (secretory leukocyte peptidase inhibitor)
- SNHG32 (small nucleolar RNA host gene 32)
- SOX9 (SRY-box transcription factor 9)
- SQSTM1 (sequestosome 1)
- SRGN (serglycin)
- STC1 (stanniocalcin 1)
- STC2 (stanniocalcin 2)
- TES (testin LIM domain protein)
- TMEM45A (transmembrane protein 45A)
- TRD (T cell receptor delta locus)
- TRDV3 (T cell receptor delta variable 3)
- TRIB1 (tribbles pseudokinase 1)
- TRIM16 (tripartite motif containing 16)
- TSC22D3 (TSC22 domain family member 3)
- TSKU (tsukushi, small leucine rich proteoglycan)
- TXNRD1 (thioredoxin reductase 1)
- VAT1 (vesicle amine transport 1)
- VEGFA (vascular endothelial growth factor A)
- WARS1 (tryptophanyl-tRNA synthetase 1)
- WDR45 (WD repeat domain 45)
- WIPI1 (WD repeat domain, phosphoinositide interacting 1)
- YPEL5 (yippee like 5)
- ZFP36 (ZFP36 zinc finger CCCH-type)

Decreased expression (167):
AMD1, ARL6IP1, ASF1B, ASPM, ATAD2, BIRC5, BRCA1, BUB1, C7, CCDC86, CCNA2, CCNB2, CCND1, CDC25A, CDC45, CDC6, CDC7, CDCA3, CDCA8, CDK1, CDK2, CDKN2C, CENPA, CENPF, CENPM,
CENPN, CENPU, CEP55, CHAF1A, CHEK1, CHEK2, CSE1L, CXCL14, DCK, DHFR, DHRS2, DLD, DLGAP5, DNAJC9, DSCC1, DTL, DUT, EBP, EED, EMP2, EPB41L2, ESPL1, EXO1, FAM234B, FANCI,
FEN1, FGFR3, FOXM1, GINS1, GINS2, GINS3, GLO1, GMNN, GTSE1, H2AX, H4C3, HEBP1, HELLS, HJURP, HNRNPD, HOXC6, HPRT1, ICMT, IFIT1, KIF11, KIF14, KIF15, KIF18B, KIF20A, KIF2C,
KLK2, LIG1, LMNB1, LUM, MAD2L1, MCM10, MCM2, MCM3, MCM4, MCM5, MCM6, MELK, MICB, MKI67, MRPL16, MSMB, MYBL1, MYBL2, MYCBP, NAE1, NAT1, NCAPD3, NCAPG, NCAPG2, NCAPH,
NDC80, NEK2, NFIB, NME4, NPY, NPY1R, NR2F1, NR2F2, NUSAP1, OAT, OIP5, OLFM1, ORC6, PBK, PCLAF, PCNA, PIN1, PLK1, PLK4, POLA2, POLE2, POLR3K, PPIF, PRC1, PRIM1,
PRSS23, RAD51, RAD51AP1, RAD54B, RANBP1, RFC2, RFC3, RFC5, RRM1, RRM2, SDC2, SHCBP1, SKP2, SLBP, SMC2, SMC4, SNRNP25, SNRPD1, SPAG5, SPC25, SRSF3, STMN1, SUV39H1, TACC3, TFDP1,
THBS1, TK1, TMEM14A, TMEM97, TMPO, TOP2A, TPX2, TRIP13, TSPAN13, TSPYL5, TTK, TUBB, TUBB2A, TYMS, UBE2N, VRK1, ZWINT
